Organism: Homo sapiens
Source: Enrichr library LINCS L1000 Chem Pert
Set type: genes differentially expressed after treatment with a drug or compound
Resource: https://clue.io/

Up-regulated or higher (104):
ABR ACOX1 AFF1 AGER AICDA ARHGAP11A ARHGAP33 ARHGAP35 BCL7B BRD3OS C2CD2L CCL17 CCND2 CNOT7 COPS7B COPS8 COX7C CPA2 CYP2W1 DECR2 DNMT1 DPF2 DRD3 EN1 F3
FGA FRMPD1 GGCX GZMK HNRNPA3 HNRNPR HOXB8 HTR5A HUNK HUS1 ID3 ID4 IDH3A IGF2R IGFALS IL16 IL22RA1 IL27RA IMPG1 INO80B INPP5B ITCH JMJD7 JUN KBTBD11
KCND3 KCNK15 KIF18B KIF22 KLHL20 LETM1 LLPH MAP4K5 MPP3 MPZL1 MTCL1 MTMR1 NCAPD2 NEU2 NPAS2 NPEPL1 NPR2 NR3C1 NR3C2 NR4A2 NRIP3 OGFRL1 OGT OR10J1 OR7A5
OSBPL7 P2RY14 P2RY2 PDE4DIP PGGT1B PMP22 PNOC PPFIBP2 PPIA PPP6R1 PRDM16 PRPF18 PTN PVR PYY RBCK1 REEP4 RENBP RPA1 RREB1 SYNRG TAF1D TAF6 TBC1D1 TEAD3
TM9SF1 WASHC3 WNT7A WSB2

Down-regulated or lower (79):
- ADAMTS2 (ADAM metallopeptidase with thrombospondin type 1 motif 2)
- ANKRD36BP2 (ankyrin repeat domain 36B pseudogene 2)
- ANXA5 (annexin A5)
- AP3S2 (adaptor related protein complex 3 subunit sigma 2)
- APBA1 (amyloid beta precursor protein binding family A member 1)
- AQP1 (aquaporin 1 (Colton blood group))
- ARSL (arylsulfatase L)
- ASB1 (ankyrin repeat and SOCS box containing 1)
- ATP2C1 (ATPase secretory pathway Ca2+ transporting 1)
- ATXN7L1 (ataxin 7 like 1)
- BABAM2 (BRISC and BRCA1 A complex member 2)
- BSPRY (B-box and SPRY domain containing)
- BUB1 (BUB1 mitotic checkpoint serine/threonine kinase)
- C6orf62 (chromosome 6 open reading frame 62)
- CACNB1 (calcium voltage-gated channel auxiliary subunit beta 1)
- CALM1 (calmodulin 1)
- CBL (Cbl proto-oncogene)
- CBR3 (carbonyl reductase 3)
- CCNF (cyclin F)
- CHI3L1 (chitinase 3 like 1)
- CHMP6 (charged multivesicular body protein 6)
- CLINT1 (clathrin interactor 1)
- COPS7A (COP9 signalosome subunit 7A)
- CORO1A (coronin 1A)
- CORO2B (coronin 2B)
- CRB1 (crumbs cell polarity complex component 1)
- CREBL2 (cAMP responsive element binding protein like 2)
- CSNK1A1 (casein kinase 1 alpha 1)
- CYP3A43 (cytochrome P450 family 3 subfamily A member 43)
- DAG1 (dystroglycan 1)
- DIAPH1 (diaphanous related formin 1)
- DMAC2L (distal membrane arm assembly component 2 like)
- DNAH9 (dynein axonemal heavy chain 9)
- DUSP1 (dual specificity phosphatase 1)
- DYNLL1 (dynein light chain LC8-type 1)
- EFCAB14 (EF-hand calcium binding domain 14)
- EGR4 (early growth response 4)
- EML3 (EMAP like 3)
- ETFB (electron transfer flavoprotein subunit beta)
- FAM222B (family with sequence similarity 222 member B)
- FBXL6 (F-box and leucine rich repeat protein 6)
- FLOT1 (flotillin 1)
- FMO2 (flavin containing dimethylaniline monoxygenase 2)
- FPR3 (formyl peptide receptor 3)
- GBX2 (gastrulation brain homeobox 2)
- GDI2 (GDP dissociation inhibitor 2)
- GHITM (growth hormone inducible transmembrane protein)
- GNPDA1 (glucosamine-6-phosphate deaminase 1)
- HEG1 (heart development protein with EGF like domains 1)
- HSPH1 (heat shock protein family H (Hsp110) member 1)
- HTATSF1 (HIV-1 Tat specific factor 1)
- IL6ST (interleukin 6 cytokine family signal transducer)
- IQGAP1 (IQ motif containing GTPase activating protein 1)
- KHDC4 (KH domain containing 4, pre-mRNA splicing factor)
- LIPA (lipase A, lysosomal acid type)
- MELK (maternal embryonic leucine zipper kinase)
- NCK2 (NCK adaptor protein 2)
- NPC1 (NPC intracellular cholesterol transporter 1)
- NPEPL1 (aminopeptidase like 1)
- NUSAP1 (nucleolar and spindle associated protein 1)
- PAIP1 (poly(A) binding protein interacting protein 1)
- PAK6 (p21 (RAC1) activated kinase 6)
- PEA15 (proliferation and apoptosis adaptor protein 15)
- PPIG (peptidylprolyl isomerase G)
- PUM2 (pumilio RNA binding family member 2)
- RALA (RAS like proto-oncogene A)
- RECK (reversion inducing cysteine rich protein with kazal motifs)
- RXYLT1 (ribitol xylosyltransferase 1)
- SFN (stratifin)
- SMNDC1 (survival motor neuron domain containing 1)
- ST6GAL1 (ST6 beta-galactoside alpha-2,6-sialyltransferase 1)
- STAT5B (signal transducer and activator of transcription 5B)
- TMEM267 (transmembrane protein 267)
- VPS28 (VPS28 subunit of ESCRT-I)
- YWHAE (tyrosine 3-monooxygenase/tryptophan 5-monooxygenase activation protein epsilon)
- ZNF586 (zinc finger protein 586)
- ZSCAN5A (zinc finger and SCAN domain containing 5A)
- ZSWIM1 (zinc finger SWIM-type containing 1)
- ZWINT (ZW10 interacting kinetochore protein)

Gene set: CPC006 WSUDLCL2 6H-BRD-K49371609-0.09
